# Glasdegib_NCI-H661

Organism: Homo sapiens
Source: Harmonizome dataset Tahoe Therapeutics Tahoe 100M Perturbation Atlas
Set type: drug perturbation
Association: gene-drug perturbation associations by differential expression of gene following drug perturbation
Measurement: gene expression by RNA-seq

Glasdegib perturbation in NCI-H661 cell line (Tahoe Therapeutics)

Increased expression (100):
- TSC22D2 (TSC22 domain family member 2)
- HSP90AB1 (heat shock protein 90 alpha family class B member 1)
- KMT2C (lysine methyltransferase 2C)
- ADAM9 (ADAM metallopeptidase domain 9)
- KMT2E (lysine methyltransferase 2E (inactive))
- PGAP1 (post-GPI attachment to proteins inositol deacylase 1)
- PUM1 (pumilio RNA binding family member 1)
- UACA (uveal autoantigen with coiled-coil domains and ankyrin repeats)
- TRIO (trio Rho guanine nucleotide exchange factor)
- FNDC3B (fibronectin type III domain containing 3B)
- SETD5 (SET domain containing 5)
- DST (dystonin)
- NCKAP1 (NCK associated protein 1)
- NAMPT (nicotinamide phosphoribosyltransferase)
- CDC73 (cell division cycle 73)
- HNRNPU (heterogeneous nuclear ribonucleoprotein U)
- ENAH (ENAH actin regulator)
- MAP4K4 (mitogen-activated protein kinase kinase kinase kinase 4)
- ACSL3 (acyl-CoA synthetase long chain family member 3)
- UBR5 (ubiquitin protein ligase E3 component n-recognin 5)
- SPAG9 (sperm associated antigen 9)
- PABPC1 (poly(A) binding protein cytoplasmic 1)
- PPP4R1 (protein phosphatase 4 regulatory subunit 1)
- DYRK1A (dual specificity tyrosine phosphorylation regulated kinase 1A)
- HSP90B1 (heat shock protein 90 beta family member 1)
- TBC1D12 (TBC1 domain family member 12)
- PRRC2C (proline rich coiled-coil 2C)
- MIER1 (MIER1 transcriptional regulator)
- VAPA (VAMP associated protein A)
- WSB1 (WD repeat and SOCS box containing 1)
- STRN3 (striatin 3)
- CHD1 (chromodomain helicase DNA binding protein 1)
- PDIA6 (protein disulfide isomerase family A member 6)
- RBM33 (RNA binding motif protein 33)
- PTPRJ (protein tyrosine phosphatase receptor type J)
- ITGAV (integrin subunit alpha V)
- LUC7L3 (LUC7 like 3 pre-mRNA splicing factor)
- KDM5B (lysine demethylase 5B)
- GPBP1 (GC-rich promoter binding protein 1)
- CCNL1 (cyclin L1)
- MACF1 (microtubule actin crosslinking factor 1)
- THOC2 (THO complex subunit 2)
- PICALM (phosphatidylinositol binding clathrin assembly protein)
- HNRNPA3 (heterogeneous nuclear ribonucleoprotein A3)
- TAF1D (TATA-box binding protein associated factor, RNA polymerase I subunit D)
- ANXA1 (annexin A1)
- EIF3E (eukaryotic translation initiation factor 3 subunit E)
- OGA (O-GlcNAcase)
- HYCC1 (hyccin PI4KA lipid kinase complex subunit 1)
- KDM6A (lysine demethylase 6A)
- SRRM1 (serine and arginine repetitive matrix 1)
- NEK7 (NIMA related kinase 7)
- B2M (beta-2-microglobulin)
- IPO7 (importin 7)
- ZC3H15 (zinc finger CCCH-type containing 15)
- TRA2A (transformer 2 alpha homolog)
- RPS12 (ribosomal protein S12)
- MKLN1 (muskelin 1)
- CCN2 (cellular communication network factor 2)
- ATXN2 (ataxin 2)
- TLK2 (tousled like kinase 2)
- ECT2 (epithelial cell transforming 2)
- UBE2G1 (ubiquitin conjugating enzyme E2 G1)
- DSCAM (DS cell adhesion molecule)
- MTF2 (metal response element binding transcription factor 2)
- FXR1 (FMR1 autosomal homolog 1)
- MEMO1 (mediator of cell motility 1)
- PHIP (PHIP subunit of CUL4-Ring ligase complex)
- STAG2 (STAG2 cohesin complex component)
- ANKRD17 (ankyrin repeat domain 17)
- TOP2A (DNA topoisomerase II alpha)
- FGFR1OP2 (FGFR1 oncogene partner 2)
- MED13L (mediator complex subunit 13L)
- TFG (trafficking from ER to golgi regulator)
- NPM1 (nucleophosmin 1)
- CTNNB1 (catenin beta 1)
- HMGCS1 (3-hydroxy-3-methylglutaryl-CoA synthase 1)
- RAD23B (RAD23 nucleotide excision repair protein B)
- HDAC2 (histone deacetylase 2)
- EIF5AL1 (eukaryotic translation initiation factor 5A like 1)
- DNAJC5 (DnaJ heat shock protein family (Hsp40) member C5)
- OSBPL8 (oxysterol binding protein like 8)
- FNBP1L (formin binding protein 1 like)
- RAD21 (RAD21 cohesin complex component)
- RLF (RLF zinc finger)
- SRP54 (signal recognition particle 54)
- NAP1L1 (nucleosome assembly protein 1 like 1)
- RTN4 (reticulon 4)
- SET (SET nuclear proto-oncogene)
- PTK2 (protein tyrosine kinase 2)
- AMBRA1 (autophagy and beclin 1 regulator 1)
- AHCTF1 (AT-hook containing transcription factor 1)
- HDAC9 (histone deacetylase 9)
- SLMAP (sarcolemma associated protein)
- MATR3 (matrin 3)
- ARID4B (AT-rich interaction domain 4B)
- YAP1 (Yes1 associated transcriptional regulator)
- HNRNPA1 (heterogeneous nuclear ribonucleoprotein A1)
- USP12 (ubiquitin specific peptidase 12)
- RAB1A (RAB1A, member RAS oncogene family)

Decreased expression (100):
CDH6 CADM2 CDH10 ERBB4 COL11A1 CTNNA2 GPC3 PEG10 PCLO HCN1 SLIT2 RBMS3 SEMA3D GAPDH TENM3 MEIS2 HS3ST5 ACTG1 RPS16 ADGRL2 SLC5A3 CDH19 HSPA5 CSMD3 SHROOM3
TMSB10 ZEB2 VIM SYT1 TRPS1 CTNNA3 TAS2R14 RPL35A RAD51B FOXP2 PBX3 HNRNPA2B1 BACH2 THBS1 GULP1 NPAS3 MYL12B NR2F1 SORBS2 RPLP1 ZNF385D SMYD3 ZC3H12B RPL19 HMCN1
SEMA3C YBX1 ARHGAP15 LIN28B SIK2 SON HNRNPL PCDH9 EPHA5 CDK6 CDKAL1 RIMS2 WDR70 TPT1 CSNK1A1 METAP2 COTL1 PALLD FBL ANKHD1 DOCK5 HMGA1 AHNAK RPL12 LOC112694756
SCFD1 DAG1 ARID2 LRRN3 ANKRD12 DDX17 USH2A FAF1 EIF1 NSMCE2 AK1 COL5A2 PCDH17 IRAK1BP1 KLHL5 KIDINS220 GOLGB1 KIAA1328 IARS1 R3HDM1 CKAP2 PCNX4 ACTN4 ASNS COLGALT2
